Organism: Homo sapiens
Source: Enrichr library RNAseq Automatic GEO Signatures Human
Set type: genes differentially expressed between conditions of a GEO RNA-seq study

Up-regulated or higher (250):
CAMK4, EP300, GPR174, LCP2, DOCK10, PSTPIP1, SENP6, RP11-705C15.2, TIGIT, ZNFX1, EVI2A, BTLA, CD247, PLEKHA2, CSDE1, PARP14, GVINP1, CASP4, ERBIN, ANXA1, JADE1, STAG2, PTPN4, CD47, DNMT3A,
ELF1, IRF2BP2, EPC2, CAMK2D, SLA, ARHGAP15, SH2D1A, PIK3CA, DENND11, INO80D, STAT5B, RBM39, STAT5A, CUL1, KHNYN, DDX6, PAN3, EVL, CELF2, IPCEF1, CD48, PDE4D, SELPLG, NUMA1, CD84,
BTN3A3, CHD3, NSMAF, ZC3HAV1, SYNE3, PDE7A, PARP4, PPP2R5A, HIVEP2, SPTBN1, CMPK1, PDE4B, FAS, CLEC2D, SSH2, CRYBG1, EDEM1, GPR171, ARHGAP21, MBNL3, ERAP1, GRAP2, MCUB, MAP4K4, ARRB1,
ATM, GBP4, SAMD9, KLHL6, IBTK, NSD1, CCR4, RIGI, SRSF8, LCK, CARD8, NEMP2, RASSF5, APOL3, CD96, CCDC69, GIMAP7, ANTXR2, BCL11B, TNFAIP8, CCND2, CASD1, ITPKB, LPXN, MAN2A1,
ARHGEF6, NR1D2, TCF7, NCKAP1L, BBX, TENM1, RESF1, P2RY10, PLAC8, PIK3CG, LEF1, ANK3, LIMS1, SLAMF6, SORL1, MSL3, SCML4, IL7R, CD53, DYRK1A, CD44, ARID1B, CASP8, PDE3B, PRKACB,
ACSL6, ARHGAP25, TRANK1, GPR183, EPC1, RORA, LAX1, CD3D, DGKA, RPRD2, KBTBD2, ECPAS, STK10, ADGRE5, RASAL3, TRAF1, ARHGAP30, GCNT4, TNFSF8, CD28, CCM2, ARFGEF1, IKZF1, TASOR, CERKL,
DOCK8, CNOT6L, TRAT1, ITK, IFI16, STK38, IQGAP2, TRPV2, CTB-133G6.1, JADE2, KCNA3, KLF3, GIMAP8, SLC38A1, IL16, RBL2, ZNF33B, GIMAP2, TXNDC15, SPATA13, CREBBP, MAP3K1, NFKB1, CDKN1B, DDX60,
DOCK11, UBTF, TRAF3IP3, CAPN2, DENND2D, WIPF1, TRIM22, TRAF5, GIMAP1, MDFIC, RNASEL, ZC3H6, SPOCK2, GIMAP4, ZNF101, CYTIP, ARHGEF2, RASGRF2, IL6R, S1PR1, ITGA5, RASGRP1, MFSD6, TRAC, DDX17,
STAT6, CRTAP, ETS1, FYB1, TGFBR2, FLI1, PLCL2, TLK1, MBNL1, ZBTB1, RIPOR2, PTPRC, FCMR, TBC1D4, RHOH, PITPNC1, CD226, HIPK3, GIMAP5, RCSD1, TRBC2, P2RY8, SNTB1, ICOS, AQP3,
FNDC3A, ZHX2, FGD3, FLOT2, ZMYND11, SLC16A7, ATXN7, APOL6, NLRC3, DDX60L, MLLT6, ARHGAP9, ST6GAL1, CD3G, BIN2, ITSN2, JMJD1C, BTN3A2, KLHL42, GIMAP6, PRKCH, ZNF655, ITGA4, DOCK2, SELL

Down-regulated or lower (250):
PPP2R5B, DNM3, KIF3A, ZSWIM6, STMN1, GZF1, WFS1, NCAPD3, MAP1A, CDCA8, COPB1, KNSTRN, CDC6, CENPN, NUP93, MATCAP1, SREBF1, WDR19, DRC10, SLC35D4, ATP6V1D, FAM53C, FARP2, HILPDA, MPZL1,
RAB26, FAHD1, ARL6IP1, FZD5, PSMD2, VEGFA, TULP3, KPNA2, STRAP, H3C10, HYCC2, NUSAP1, ZNF771, TPPP, ANKRD42, SQLE, CYB5R1, LZTFL1, EFR3B, CKAP5, TBC1D16, PDXP, ATG2A, CLTCL1, CHUK,
NKD1, ANKRD27, H2AC14, KDM1B, LMNA, CADM4, IQCE, RNPS1, H4C15, BRD3OS, NOP9, ERRFI1, HYOU1, GGH, USP49, PSMD1, H2AC12, MCM2, PLEKHB2, GEMIN5, GOLGA2P7, FGD6, PFKFB2, ZNF324B, PKP4,
H1-0, MEX3D, CENPU, PEX5, GMNN, PLXNA3, FBH1, PRKAR2B, TUFT1, TEX2, DNAJB11, HDAC3, LRP11, EFNB2, PFKFB4, GCAT, DYRK3, RNFT2, NUP58, FANCA, H2BC8, SLC31A1, SLC25A44, UBE2S, HTT,
MAP3K9, PPFIA1, PPFIA4, NLN, CDCA2, ENPP2, GMCL1, EIF4A3, ACAP3, H2BC17, GPN3, KHK, PER1, RPGRIP1L, RPAP3, RBFA, IFT140, FRMD6, UBE2G2, RHOBTB2, SLC7A5, EVI5L, ZNF778, ARL6, PLA2G15,
ITSN1, CLIC4, NXN, CLSPN, DYNC2H1, DTL, CDC42EP2, PPAT, NXF1, SLC2A4, CENPF, TTC21A, ASMTL, AP3M2, XPR1, TCF19, MKNK2, RCN3, CORO1C, TOP2A, MCM4, H3C3, H1-5, ERI1, PRADC1,
DOCK4, DOK4, ATP6V0A1, PPFIA3, INIP, OTUD7A, NUP98, CPEB4, ATAD5, ZBED4, CYB5D1, URB1, TSFM, JPT1, NOLC1, MNMIP1, PYCR1, KIFC1, CCDC183, PHKG2, TIPIN, BAIAP3, CPAP, DIXDC1, TPX2,
KIAA0930, UNC13B, EIF2S1, NPHP4, EPB41L2, ARMC9, GLCE, ARMC1, NEU1, ROGDI, VDR, CGN, SAPCD2, CDC37, H3C1, DYNLL2, CYP2R1, SDE2, CBX2, NEMP1, EXTL2, ATP6V0D1, IPO11, DDIT4, WDR27,
LGMN, RRP12, C4orf46, NR4A1, GIPC1, IFT56, SESN2, DENND2C, PLCB3, SMTN, RGL1, GCDH, CEP131, GRHL1, PABPC1L, AGRN, SLC25A10, WDR47, C1orf198, MTCL1, H3C12, SORBS1, SPECC1, NUMBL, HLTF,
ZNF324, HSDL1, USP37, H2BC3, FIGNL1, TRAF4, PREPL, ALDH4A1, KIF5A, RBBP5, GNPTG, CCNF, GNS, DNAJB5, SLC60A2, ADAMTS17, UBE4A, NR6A1, CCNE1, SUV39H2, CKAP2, MED20, KIDINS220, DNM1, CTNNAL1

Set: Modulation Endogenous Retroviruses Vorinostat GSE102187 1
Study: GSE102187
